# CRCGN015_MCF10A_48H:A10

Organism: Homo sapiens
Source: Harmonizome dataset Carcinogenome Chemical Perturbation Carcinogenicity Signatures
Set type: small molecule perturbation
Association: gene-small molecule perturbation associations by differential expression of gene following small molecule perturbation
Measurement: gene expression by L1000 assay

(e)-3h-indol-3-ylidenemethanol 101.84 um perturbation at 48 h in MCF10A (Carcinogenome)

Increased expression (15):
- MAMLD1 (mastermind like domain containing 1)
- PLEKHJ1 (pleckstrin homology domain containing J1)
- HBA1 (hemoglobin subunit alpha 1)
- IKZF1 (IKAROS family zinc finger 1)
- ADGRE5 (adhesion G protein-coupled receptor E5)
- SLC66A2 (solute carrier family 66 member 2)
- LRP3 (LDL receptor related protein 3)
- METTL17 (methyltransferase like 17)
- TBC1D10C (TBC1 domain family member 10C)
- LSM14A (LSM14A mRNA processing body assembly factor)
- STAT5A (signal transducer and activator of transcription 5A)
- REC8 (REC8 meiotic cohesin complex component)
- GMPS (guanosine monophosphate synthase)
- LMCD1 (LIM and cysteine rich domains 1)
- ZNF358 (zinc finger protein 358)

Decreased expression (18):
- MSMO1 (methylsterol monooxygenase 1)
- ANXA3 (annexin A3)
- PSMD10 (proteasome 26S subunit, non-ATPase 10)
- VDAC1 (voltage dependent anion channel 1)
- PLS1 (plastin 1)
- HSPA8 (heat shock protein family A (Hsp70) member 8)
- IGFBP7 (insulin like growth factor binding protein 7)
- ENOPH1 (enolase-phosphatase 1)
- PAAF1 (proteasomal ATPase associated factor 1)
- VIM (vimentin)
- UEVLD (UEV and lactate/malate dehyrogenase domains)
- CDK6 (cyclin dependent kinase 6)
- RALB (RAS like proto-oncogene B)
- ITCH (itchy E3 ubiquitin protein ligase)
- ELL2 (elongation factor for RNA polymerase II 2)
- PRKAG1 (protein kinase AMP-activated non-catalytic subunit gamma 1)
- MAP3K2 (mitogen-activated protein kinase kinase kinase 2)
- IRX4 (iroquois homeobox 4)
